Organism: Homo sapiens
Source: Harmonizome dataset LINCS L1000 CMAP CRISPR Knockout Consensus Signatures
Set type: gene perturbation
Association: gene-gene associations by differential expression of gene A following perturbation of gene B
Measurement: gene expression by L1000 assay

Increased expression (250):
KRT19, CSTA, E2F2, S100P, STEAP1, FIS1, FXYD3, MAL, KRT13, ETNK1, SCEL, TACSTD2, ADO, MSLN, AKAP12, EEF1A2, VCAN, TSPAN13, DEFB1, AMDHD2, CLEC11A, NPY1R, RAMP1, FKBP11, GPX1,
TNNT1, HBB, GALNT14, SPRR3, TGM2, TMEM100, WASF1, WFDC2, UCHL1, PENK, KRT7, ALDH3A1, EIF1AY, CYBA, CALB1, MT1E, HS3ST1, ZMAT3, SLPI, LMO2, HOXC6, MYBPC1, RHCG, CLIC3, H2AC25,
HOPX, ADIRF, DCK, MSMB, ARID4A, CXCL8, TSPAN1, EMX2, SELENOT, GPX7, MNAT1, SERPINA3, EPCAM, SYT1, MUC16, ARPP19, ADAMTS1, KLK6, CLDN10, WNT5A, SNHG32, VPREB1, CDKN1A, LY6D, UPK1B,
SOX17, ITGB3, ELF3, MYRF, PSAT1, CXCL5, PDZK1, RPS26, EMP2, STIMATE, PHLDA1, BPGM, TNNC1, CDH2, TSPAN8, MT1G, HLA-DRA, IFI27, MUC5B, GULP1, SNAP25, CCK, REEP5, NME5, SMPX,
FBXO11, MMP10, TNFSF10, SERPINA5, DHRS2, MT1M, CARHSP1, LYPD1, GDE1, EHD3, MDK, CLDN1, BCAT1, CYP4B1, MT1X, B3GALNT1, FKBP1B, QPCT, EYA2, MYL2, SCGB1A1, PPM1A, SORD, IGFBP2, EIF5A,
PLCB1, SERPINB9, ARHGEF3, MYOT, RBM34, CRIP2, TWSG1, DIRAS3, MLF1, VAMP8, PFDN5, GABARAPL2, F5, CRNN, TMPRSS11E, SLC4A4, CYB5A, CTTN, COMT, LAMP5, BTG2, MAFB, SRPX2, ADAMTS5, SLC1A1,
RFC5, BCL2L1, NTS, ATP6V1G1, BID, PRKCH, TPM3, RPL36AL, VLDLR, MAGEA4, SIAH2, SERPINB2, BPIFA1, CHRDL1, TIMM9, CSTB, LOC105375355, MAGEA3, CSRP3, ADPRM, TNFAIP2, TRAM1, MT1F, GNLY, RER1,
SPON2, CXCR2, CYP1B1, AHNAK, SLC6A14, MAGEB2, LY86, CD81, CYP24A1, CCR2, CRIPT, SDHAF3, CDC42SE1, TMEM135, JPT1, PSAP, SLC30A1, KLRC3, CFH, ALDH1A1, MYH2, CADPS2, ZNF277, LINC00623, DNALI1,
NUDT6, FXYD2, MMP1, MYL6B, HIKESHI, GYPC, KRT18, NRGN, SERPINB3, DCTN3, SNAPC1, TSLIG2, SLC12A1, BHLHE40, CALHM2, NEK7, FOSL2, UBE2H, ACTN2, TPM2, PPBP, TTN, HILPDA, DAZAP2, MEG3,
NR2F2, LIPT1, S100A12, GUCY2C, KLHL41, LDB2, ARPC5, CALCRL, BUD31, DYNC2LI1, SLC7A11, LMCD1, RNF14, GREB1, HTR2B, FLRT3, MME, POLR2G, SCNN1A, MUC5AC, ACYP2, SFRP1, GABRP, OXSM, AGPS

Decreased expression (250):
MAP7, CXCL14, FCGBP, NAV2, LSM5, CXCL9, EPB41L4B, PEG10, OLFM4, MMP9, ADAMDEC1, CXCL10, CLCA1, SOX9, FABP1, TMEM158, DPYSL3, ACKR3, GPA33, CDH17, GBP1, CHI3L1, EFNB2, GNA11, DLK1,
HLA-DQA1, PLS3, SNAI2, ZEB1, SELENOP, IKBKE, KRT20, AUTS2, FST, CGA, ZG16, MARCKS, MTARC1, CPE, SLC26A3, MMP12, WFDC1, ZNF395, RGS16, NOX1, LGALS4, HTRA1, SPINK4, PLOD2, CCL19,
MEP1A, TIMP3, PER3, GUCA2A, RHOBTB3, JAG1, SLC29A1, GNAS, CRABP1, NDRG1, GAL, PRG2, LIMCH1, ADARB1, SNX7, PCK1, RTN1, PBX3, SPRY2, NR1I2, MS4A12, SHB, GABRE, LCP1, PLA2G2A,
COL6A1, RCAN2, ACSL5, UGT2B17, TARDBP, IL2RG, HEY1, SDC3, CHKB, MAN1C1, TENT4A, RBPMS, TNC, TGFB1, NXPE4, RFTN1, FOXF1, ASPH, OLFML2A, TXLNA, STEAP3, SUPV3L1, PLXNC1, CFTR, CADM1,
FRZB, FTH1, TUBA4A, IGSF3, ITGA8, PLXNA1, AQP8, DLGAP4, MUC2, SVIL, CEACAM7, SLC38A1, KCNN4, IDO1, DCT, PIGR, PPP1R14D, JCHAIN, SELENBP1, PDCD4, TTR, CALML3, SLC16A1, UGDH, GCG,
TUBB2B, ACTG2, ATP10B, CASD1, CD40, C1QA, NIBAN1, SYNM, DGCR8, SOWAHC, NDFIP1, PLCXD1, MYH11, A2M, LOXL2, PIP, CHP2, ENAH, CHD7, SLC39A14, GREM1, COL8A2, HEPH, BTNL8, UGT2B15,
GLS, EHD2, IPO9, DUOX2, EPHX2, DDAH1, NRCAM, FERMT2, GSDMB, TOX, DNASE1L3, DEGS1, HSPB1, LY75, DKFZP586I1420, IKZF1, SLCO4A1, DYNLL1, ZBTB20, ITGA6, HNRNPH3, ENPP1, MXRA8, FSTL1, PMM2,
MEIS2, PSRC1, MFAP2, VTCN1, MCF2L, KDR, COL4A5, CEACAM1, CD177, COL9A2, CELP, PPFIBP2, SPINK2, INSM1, MUC13, L1CAM, ACTN1, ISL1, TGFB1I1, NOTCH1, SLC5A6, CD4, DDX42, TCF7, ADORA2B,
DAB2, HSD17B2, ARHGAP17, GOLIM4, ANGPTL2, ENTREP1, GEM, PRKDC, TMEM164, P3H2, SPINK1, PTPN7, CNTNAP2, AHNAK2, H2AX, PLVAP, RRM1, ABCA1, DIPK1A, PSMF1, CYP27B1, PLXND1, CTSD, ANGPT1, HNRNPH2,
KRT17, CA4, FNBP1, SLC46A3, AKAP1, CD36, MBL2, KCNMB1, SCGB1D2, MYO1A, FKBP1A, CHRNA3, KIF1B, PAX6, TOX3, CRELD2, SPATA20, MLLT3, KCNJ2, TRAF5, DDR2, CEP70, PROM1, DENND5A, GPX2

Gene list: APCDD1
adenomatosis polyposis coli down-regulated 1. This locus encodes an inhibitor of the Wnt signaling pathway. Mutations at this locus have been associated with hereditary hypotrichosis simplex. Increased expression of this gene may also be associated with colorectal carcinogenesis.[provided by RefSeq, Sep 2010] (NCBI Entrez Gene Database, 147495)
Link: https://ncbi.nlm.nih.gov/gene/147495
